Larotrectinib sulfate_CHP-212
Homo sapiens, Harmonizome dataset Tahoe Therapeutics Tahoe 100M Perturbation Atlas

Larotrectinib sulfate perturbation in CHP-212 cell line (Tahoe Therapeutics)

Set type: drug perturbation
Association: gene-drug perturbation associations by differential expression of gene following drug perturbation
Measurement: gene expression by RNA-seq

Increased expression (100):
- FAM13A (family with sequence similarity 13 member A)
- GBE1 (1,4-alpha-glucan branching enzyme 1)
- CDH10 (cadherin 10)
- MEIS2 (Meis homeobox 2)
- LSAMP (limbic system associated membrane protein)
- HELZ (helicase with zinc finger)
- VMP1 (vacuole membrane protein 1)
- UBA6 (ubiquitin like modifier activating enzyme 6)
- CD55 (CD55 molecule (Cromer blood group))
- FNBP1 (formin binding protein 1)
- GOLGA4 (golgin A4)
- ERRFI1 (ERBB receptor feedback inhibitor 1)
- RUNX1 (RUNX family transcription factor 1)
- PCBP2 (poly(rC) binding protein 2)
- NAMPT (nicotinamide phosphoribosyltransferase)
- MEF2A (myocyte enhancer factor 2A)
- NDRG1 (N-myc downstream regulated 1)
- CD36 (CD36 molecule (CD36 blood group))
- ZNF148 (zinc finger protein 148)
- LIMCH1 (LIM and calponin homology domains 1)
- SLC2A3 (solute carrier family 2 member 3)
- ZNF292 (zinc finger protein 292)
- LGR5 (leucine rich repeat containing G protein-coupled receptor 5)
- DNMBP (dynamin binding protein)
- AKAP12 (A-kinase anchoring protein 12)
- ZFC3H1 (zinc finger C3H1-type containing)
- GPRC5A (G protein-coupled receptor class C group 5 member A)
- ANKRD12 (ankyrin repeat domain 12)
- RNF145 (ring finger protein 145)
- SNX13 (sorting nexin 13)
- SCAF11 (SR-related CTD associated factor 11)
- KTN1 (kinectin 1)
- DSCAM (DS cell adhesion molecule)
- RNMT (RNA guanine-7 methyltransferase)
- NPEPPS (aminopeptidase puromycin sensitive)
- P4HA1 (prolyl 4-hydroxylase subunit alpha 1)
- MBD5 (methyl-CpG binding domain protein 5)
- HIVEP2 (HIVEP zinc finger 2)
- PFKFB4 (6-phosphofructo-2-kinase/fructose-2,6-biphosphatase 4)
- KMT2C (lysine methyltransferase 2C)
- SMAD4 (SMAD family member 4)
- EGLN1 (egl-9 family hypoxia inducible factor 1)
- WDR45B (WD repeat domain 45B)
- MXI1 (MAX interactor 1, dimerization protein)
- TAPBP (TAP binding protein)
- RB1CC1 (RB1 inducible coiled-coil 1)
- TENT5A (terminal nucleotidyltransferase 5A)
- BCLAF1 (BCL2 associated transcription factor 1)
- PHIP (PHIP subunit of CUL4-Ring ligase complex)
- CD46 (CD46 molecule)
- TTC3 (tetratricopeptide repeat domain 3)
- PLOD2 (procollagen-lysine,2-oxoglutarate 5-dioxygenase 2)
- SNAPC3 (small nuclear RNA activating complex polypeptide 3)
- ZFP36 (ZFP36 zinc finger CCCH-type)
- FAM219A (family with sequence similarity 219 member A)
- SSBP3 (single stranded DNA binding protein 3)
- GULP1 (GULP PTB domain containing engulfment adaptor 1)
- TMEM263 (transmembrane protein 263)
- UBR5 (ubiquitin protein ligase E3 component n-recognin 5)
- SUCO (SUN domain containing ossification factor)
- FLNB (filamin B)
- ANKRD50 (ankyrin repeat domain 50)
- GCC2 (GRIP and coiled-coil domain containing 2)
- P4HB (prolyl 4-hydroxylase subunit beta)
- FER (FER tyrosine kinase)
- GIGYF2 (GRB10 interacting GYF protein 2)
- ERC1 (ELKS/RAB6-interacting/CAST family member 1)
- NSD3 (nuclear receptor binding SET domain protein 3)
- ANO6 (anoctamin 6)
- BNIP3L (BCL2 interacting protein 3 like)
- AKAP9 (A-kinase anchoring protein 9)
- KLF7 (KLF transcription factor 7)
- EIF4A2 (eukaryotic translation initiation factor 4A2)
- U2SURP (U2 snRNP associated SURP domain containing)
- NIPBL (NIPBL cohesin loading factor)
- ATP2B4 (ATPase plasma membrane Ca2+ transporting 4)
- HERC4 (HECT and RLD domain containing E3 ubiquitin protein ligase 4)
- PELI1 (pellino E3 ubiquitin protein ligase 1)
- TMBIM6 (transmembrane BAX inhibitor motif containing 6)
- KLHL13 (kelch like family member 13)
- JMJD1C (jumonji domain containing 1C)
- TPR (translocated promoter region, nuclear basket protein)
- PMP22 (peripheral myelin protein 22)
- ESYT2 (extended synaptotagmin 2)
- TM9SF3 (transmembrane 9 superfamily member 3)
- TMF1 (TATA element modulatory factor 1)
- EIF4G2 (eukaryotic translation initiation factor 4 gamma 2)
- GYS1 (glycogen synthase 1)
- BIRC2 (baculoviral IAP repeat containing 2)
- KDM6A (lysine demethylase 6A)
- RBM5 (RNA binding motif protein 5)
- DTNA (dystrobrevin alpha)
- B2M (beta-2-microglobulin)
- C6orf62 (chromosome 6 open reading frame 62)
- CEP290 (centrosomal protein 290)
- PTAR1 (protein prenyltransferase alpha subunit repeat containing 1)
- KMT2E (lysine methyltransferase 2E (inactive))
- EEA1 (early endosome antigen 1)
- OPTN (optineurin)
- ARPP19 (cAMP regulated phosphoprotein 19)

Decreased expression (100):
- DDX1 (DEAD-box helicase 1)
- NRG1 (neuregulin 1)
- IGF2 (insulin like growth factor 2)
- VIM (vimentin)
- PTMA (prothymosin alpha)
- EXT1 (exostosin glycosyltransferase 1)
- HSP90AA1 (heat shock protein 90 alpha family class A member 1)
- LRFN5 (leucine rich repeat and fibronectin type III domain containing 5)
- CEMIP (cell migration inducing hyaluronidase 1)
- BICD1 (BICD cargo adaptor 1)
- SYT1 (synaptotagmin 1)
- RBMS3 (RNA binding motif single stranded interacting protein 3)
- COL1A1 (collagen type I alpha 1 chain)
- PRKCA (protein kinase C alpha)
- BMPR2 (bone morphogenetic protein receptor type 2)
- RPL23 (ribosomal protein L23)
- TRIB2 (tribbles pseudokinase 2)
- COL3A1 (collagen type III alpha 1 chain)
- THSD4 (thrombospondin type 1 domain containing 4)
- ACTG1 (actin gamma 1)
- TPT1 (tumor protein, translationally-controlled 1)
- ZSWIM6 (zinc finger SWIM-type containing 6)
- CADM2 (cell adhesion molecule 2)
- RPS24 (ribosomal protein S24)
- VCL (vinculin)
- HSP90B1 (heat shock protein 90 beta family member 1)
- CUX1 (cut like homeobox 1)
- SLIT2 (slit guidance ligand 2)
- EEF2 (eukaryotic translation elongation factor 2)
- TCF12 (transcription factor 12)
- PALM2AKAP2 (PALM2 and AKAP2 fusion)
- MSI2 (musashi RNA binding protein 2)
- PLCB4 (phospholipase C beta 4)
- HSP90AB1 (heat shock protein 90 alpha family class B member 1)
- ENAH (ENAH actin regulator)
- ZNF804A (zinc finger protein 804A)
- PACS1 (phosphofurin acidic cluster sorting protein 1)
- COL4A5 (collagen type IV alpha 5 chain)
- MYH9 (myosin heavy chain 9)
- ROBO1 (roundabout guidance receptor 1)
- PTPRD (protein tyrosine phosphatase receptor type D)
- HNRNPA1 (heterogeneous nuclear ribonucleoprotein A1)
- PLCB1 (phospholipase C beta 1)
- IGFBP5 (insulin like growth factor binding protein 5)
- NPAS2 (neuronal PAS domain protein 2)
- BCAS3 (BCAS3 microtubule associated cell migration factor)
- PTPRK (protein tyrosine phosphatase receptor type K)
- CRH (corticotropin releasing hormone)
- NREP (neuronal regeneration related protein)
- IGFBP3 (insulin like growth factor binding protein 3)
- KCNIP4 (potassium voltage-gated channel interacting protein 4)
- B3GALT1 (beta-1,3-galactosyltransferase 1)
- SLC38A2 (solute carrier family 38 member 2)
- IL1RAPL1 (interleukin 1 receptor accessory protein like 1)
- FOXK2 (forkhead box K2)
- FKBP10 (FKBP prolyl isomerase 10)
- RPL19 (ribosomal protein L19)
- CPED1 (cadherin like and PC-esterase domain containing 1)
- DHX9 (DExH-box helicase 9)
- HNRNPU (heterogeneous nuclear ribonucleoprotein U)
- COL4A2 (collagen type IV alpha 2 chain)
- GREM2 (gremlin 2, DAN family BMP antagonist)
- AGAP1 (ArfGAP with GTPase domain, ankyrin repeat and PH domain 1)
- DKK2 (dickkopf Wnt signaling pathway inhibitor 2)
- ATRNL1 (attractin like 1)
- TPM4 (tropomyosin 4)
- RPLP1 (ribosomal protein lateral stalk subunit P1)
- DNAH14 (dynein axonemal heavy chain 14)
- RGS5 (regulator of G protein signaling 5)
- UNC5C (unc-5 netrin receptor C)
- PEAK1 (pseudopodium enriched atypical kinase 1)
- KCNQ5 (potassium voltage-gated channel subfamily Q member 5)
- ITGA1 (integrin subunit alpha 1)
- SMURF2 (SMAD specific E3 ubiquitin protein ligase 2)
- PCDH9 (protocadherin 9)
- PHLDA1 (pleckstrin homology like domain family A member 1)
- LMNA (lamin A/C)
- NRP1 (neuropilin 1)
- ARIH1 (ariadne RBR E3 ubiquitin protein ligase 1)
- PKM (pyruvate kinase M1/2)
- MCL1 (MCL1 apoptosis regulator, BCL2 family member)
- LPP (LIM domain containing preferred translocation partner in lipoma)
- PRKCE (protein kinase C epsilon)
- CADM1 (cell adhesion molecule 1)
- PBX1 (PBX homeobox 1)
- RPS23 (ribosomal protein S23)
- RPL38 (ribosomal protein L38)
- STXBP5 (syntaxin binding protein 5)
- RPS4X (ribosomal protein S4 X-linked)
- CANX (calnexin)
- PABPC1 (poly(A) binding protein cytoplasmic 1)
- LINGO2 (leucine rich repeat and Ig domain containing 2)
- SOX4 (SRY-box transcription factor 4)
- RPL37 (ribosomal protein L37)
- DDX5 (DEAD-box helicase 5)
- HMGA2 (high mobility group AT-hook 2)
- PRRC2B (proline rich coiled-coil 2B)
- SMARCC1 (SWI/SNF related BAF chromatin remodeling complex subunit C1)
- LARP1 (La ribonucleoprotein 1, translational regulator)
- GLCCI1 (glucocorticoid induced 1)
